Organism: Homo sapiens
Source: Enrichr library L1000 Kinase and GPCR Perturbations
Set type: genes differentially expressed after knockdown, knockout, mutation or overexpression of the named gene
Resource: https://clue.io/

Up-regulated or higher (300):
CACFD1, FASTKD4, PPIL6, SCN2B, LOC145678, PAX8, FNDC8, MCF2, ZCCHC14, TMPRSS15, NR6A1, GLRA1, PDZD7, KIR2DL2, NR1I2, LRRN2, ZFHX2, NECTIN1, CDX2, HSD17B14, NEUROD4, HRH3, TCF25, FOXP3, MLXIPL,
LOC157627, SPACA1, LOC80054, GEMIN7, MUC3A, RCE1, REEP2, RNF122, KLHL36, HAP1, TVP23B, DGCR5, ADCY1, LAMA1, ZNF771, GRM5, FAM66D, PSAP, STK38, PCDHA3, SOCS2, IGSF9B, MKRN7P, H3C2, IGFALS,
ABCB6, GPT, TPT1, ADAMTS7, LINC02249, MYCNOS, GPR37L1, TMEM212, PI4KB, ZSCAN32, CACNG5, CDK10, GDF2, GON4L, GDAP1L1, CFAP410, DHRS12, BAZ2A, SEMA4G, SOX15, DLX6, PCDHA10, TMEM238L, DESI2, EDA2R,
GABRR2, SIRT5, LOC399904, OR7A17, MYO1A, PUM1, C6orf47, FLJ13224, NPPA, UNC93B1, LOC440792, OR12D2, WDTC1, AMN, RPS6, NEURL1, PSG7, RPS3, MVD, SPTSSA, PLEKHA8P1, GP6, FZR1, SPEF1, AGAP2,
ALDH1L1, TMEM121, GIGYF2, ASIC2, C1orf50, OR3A2, HOXA4, RBP3, MADCAM1, C13ORF41, CAPN11, NDUFS3, PPP4C, SEMA6C, LOC100130741, TAS2R14, ELAVL3, GRK1, PIK3R2, KIR3DX1, C2orf72, MVK, ERC2-IT1, JAK3, PTGDR,
KIF25-AS1, GLP1R, KLHL25, POPDC2, PFKL, GRIK5, PLD2, KCNIP2, LOC100294145, ZNF446, JPH2, PSD, PNMA3, CYSLTR2, MUC8, NLGN3, FBXO4, NEUROD6, CACNA1I, PLPPR2, KCNA4, HSD17B10, ALPI, TCP10L, FZD9,
IQSEC2, MAGEA11, TNXB, RPL13, MPPED1, MC1R, MUSK, EVX1, PCYT1B, ZSCAN5A, AURKC, RPS13, CNOT4, YIPF6, IDUA, DNAAF8, ESRRA, SIK2, RAX, TBX10, DPF1, IL5, PDX1, ZNF493, MNX1,
APAF1, PRY, TBX4, THPO, COL6A2, TRPC3, NMRK2, SDK2, TBX6, ANKLE2, TMEM63A, RIF1, RPL18, LPAR2, NOX5, PHAF1, ETV7, EEF1G, KCND3, BRWD1, FAM110D, ZNF254, SH2B1, COL11A2, POU6F1,
CRYGB, VWA7, H1-3, CLBA1, PVT1, YIF1B, FASLG, RPS4X, CD63, PIWIL2, ASIC4, KIAA0319L, SEPHS2, SLITRK2, C10orf95, FOXO4, TOR4A, HSF4, MTMR12, H3C7, ADCY8, BRF1, GGTLC2, ATRX, EPOR,
IGF1R, GNAT1, GRIP2, MYL10, CNDP2, GLOD4, TNP2, KSR1, A4GALT, PRKCG, IP6K1, ARPIN, LPAR4, BLTP3B, REM1, KRT84, GRIN2C, SIX5, GJC2, MYF6, SYT5, KEAP1, KCNC2, GIPR, LY9,
HPCAL4, ZNF8, NALF2, H2BC15, OGFR, GNPAT, REG1CP, MGAT3, POU3F1, MAST2, CHRNA2, BOK, HOXA3, PPP2R5B, IL22, FAM182A, SAA3P, COPB2, BICDL1, DYRK3, DNAH2, TRAPPC6A, PYGO1, PDIA2, GPR32,
CHST8, DNM1, PCDH1, ACR, KLF17P1, SACK1E, TRPV5, APC2, PFKFB4, SLC7A10, NPDC1, KCNQ1DN, CSF2, GPR162, TNPO2, KCNH4, GOLGA6A, FKBP6, GDF11, PHLDB1, OPRD1, FSTL4, NHLH2, HTR7P1, RPL32

Down-regulated or lower (300):
AASS, ACSS3, ADAM22, ADGRV1, AIMP2, AKR7A2, ANKFY1, APBB1IP, ARFGEF2, ARHGAP28, ARMC7, ATAD5, ATP11A, ATP5F1D, ATXN3, AURKA, BCCIP, BET1L, BIRC5, BTBD7, BTC, BUB1, CACNG4, CACTIN, CADPS,
CCDC15, CD320, CD84, CDADC1, CDC45, CDC6, CEBPB, CEP43, CGGBP1, CHAF1A, CHRNB3, CNGB3, CNTLN, CNTNAP3B, COX11, CR1, CRCP, CRYBA2, CTNNBL1, CWF19L1, CZIB, DARS2, DFFB, DGKE, DHFR,
DIAPH2-AS1, DKFZP434C153, DLGAP2, DMC1, DMXL1, DNA2, DNMT3L, DOCK6, DSCC1, DVL3, DYM, DZANK1, EDAR, EED, EFCAB14, EIF2B3, EIF4G2, ELAC1, EPHA3, EPS15L1, ERC2, ETV3, EXOG, FAM13C, FAM20B,
FAM224A, FCGR1A, FERRY3, FGF16, FGF20, FIRRM, FOXC2, FOXD2, FOXE3, FOXL1, FRK, FRMPD1, GABRG3, GARNL3, GJA9, GMEB1, GTF2A1, GTF2A2, GTF2F1, H3-4, H4C4, HERC4, HFE, HJURP, HNRNPA3,
HNRNPA3P1, HNRNPH1, HS3ST3B1, HSPA8, HUS1, IFNA1, IFNA5, IGHV5-78, IKZF2, IL12A, ILRUN, IMPG2, ING2, JPT2, KIAA0087, KMT2D, KRT35, KRTAP1-3, LAMA4, LAP3, LARP1, LILRA1, LILRA2, LILRA6, LIMD1,
LINC01558, LMTK2, LNPEP, LOC100287483, LOC729164, LRRC20, LSM14A, LSM14B, MAGEB1, MAP2K5, MAP3K13, MAU2, MBOAT7, MCM3, MCM3AP, MCM7, MEA1, MEN1, MGMT, MLLT10, MMACHC, MROH7, MRPL20, MRPS12, MRPS16,
MSH6, MTAP, MTHFR, MTNAP1, MYCN, MYD88, N4BP2L1, N4BP2L2-IT2, NADK, NCAPH, NCLN, NDFIP1, NFATC1, NFKBIB, NME8, NOL10, NOL12, NOL9, NOX3, NPHP1, NRAS, NSD2, NUP133, OCLM, OR2B2,
OR7A5, PARD6B, PCDHGA3, PCDHGB6, PDC, PDE12, PDE6H, PDS5A, PIP4K2A, PKD2L2, PLSCR3, PML, POLR2I, POLR2J, POLR2J4, PPFIA2, PPIA, PPP1R2C, PRIM2, PRKAA2, PRSS1, PSG11, PSMC3IP, PTPN1, PTPN21,
PTPRJ, PTPRR, PURG, PXN, RAD51, RAD51B, RBBP4, RBBP9, RBMY2FP, REEP5, REL, RPA3, RPAIN, RPL27, RPL35A, RPL7A, RPS12, RREB1, SCIN, SCNN1B, SF3A2, SFT2D2, SH2D3C, SHH, SIGLEC7,
SLC25A14, SLC25A21, SLC25A30, SLC4A5, SLURP1, SMIM14, SNTB2, SOCS7, SPAM1, SPN, SPO11, SPRED2, SPRY4, SRP72, ST3GAL5, ST8SIA2, STMN1, STUB1, STX10, STX11, SULT1E1, SYK, TACR1, TAF6L, TAF9B,
TAL1, TAP2, TAS2R4, TBC1D10B, TBR1, TBX1, TCERG1, TDRD1, TEDAR, TEDC2, TESPA1, TFDP3, THOC5, TIA1, TIMELESS, TMCO1, TMSB10, TNFRSF21, TOE1, TOP3A, TOP3B, TRPC2, TRPM3, TSBP1, TTC22,
TTLL5, TUBGCP2, TUBGCP4, ULK4, USH2A, UTF1, UTP20, VAMP5, VPS53, WDR76, WSB2, XYLB, YTHDC2, ZBTB14, ZNF177, ZNF234, ZNF384, ZNF391, ZNF44, ZNF440, ZNF460, ZNF471, ZNF614, ZNF695, ZNF813

Gene set: ESR2 knockdown 96h HT29
